Organism: Homo sapiens
Source: Harmonizome dataset CM4AI KOLF21J CRISPRi Gene Perturbation Atlas
Set type: gene perturbation
Association: gene-gene perturbation associations by differential expression of gene A following perturbation of gene B
Measurement: gene expression by RNA-seq

Increased expression (235):
MAP3K7CL, PCDHGB3, NOD2, OSR2, SKOR1, ASB10, TNFSF18, ADAD2, C9orf152, RGPD3, TM4SF20, GRXCR2, SCGN, GPR52, SERPINA12, CD19, CELF6, ZEB2, PRSS41, PCDHB6, CASP4, CPB1, S100A1, IL2RA, MEIG1,
PITX2, CD226, ZC3H11B, ASCL5, NLRP5, FOXG1, OR4M2, TMEM215, SOST, DDX53, ATOH8, CORO6, PTGS2, MYO16, NMS, HMX1, SPACA5, MAS1, ITIH1, KCNK16, COXFA4L2, PDF, TFF2, ASB9, ARL14EPL,
LRRN4CL, TMEM119, LRRC71, CAPN8, EXOC3L4, OPRM1, ST6GALNAC2, SCPPPQ1, SPMIP11, SPMIP9, H2BK1, MYMK, MUCL3, H2BW1, DUSP29, IRAG2, INSRR, C1QTNF8, PGC, MAGEB2, PCDHA3, ATP13A5, CYP26C1, ZNF99, ZNF98,
CES1, LOX, SRMS, PTGDR2, NXPE4, TPTE, TLR1, IL5, ZIC4, LRIT3, TMCO2, MSX2, CATSPER1, MEOX1, NKAPL, QRFP, PAGE4, SPATA3, HKDC1, NMBR, TRADD, SLC6A17, WFDC9, ERICH6B, KLF2,
CTAGE9, C11orf91, SERPINB8, KCNA6, OR56A4, C10orf105, IGFBP1, FKBP1C, APOC4, IL36R, MAB21L1, PSG1, AKR7A3, SLC38A3, TAGAP, OTOP2, PRH2, PTPN22, LOC124901872, HK3, CYTH4, CDRT15L2, PDZRN4, HELT, LOC102723971,
LRRC25, CAPSL, HPGDS, APOF, BMX, HLA-DQA1, ERMN, NLRP14, GALNTL5, NR5A1, CLPS, PHACTR3, PTPN7, CD84, FUT5, DMRTC1, HSF4, ABCD2, FITM1, ASAH2, CD80, ANGPTL5, ACSM4, PPP1R3A, GREM1,
TSPAN32, ERP27, GCM1, DRC1, TEX26, FAM25G, ANGPTL4, ITM2C, ALDH1L1, DTYMK, S100A2, PPP1CB, TMEM165, FBXL5, TAC3, HMGB2, SLC15A3, TRPT1, MRPL10, ZNF611, KRTCAP2, PRRC2B, DLST, UTP11, RPL9,
FKBP9, FAM181B, RSPH10B2, KIAA2012, SHC4, ABHD15, IHO1, ETNPPL, INHA, HEATR9, NIPSNAP3B, MYZAP, GPANK1, NHSL3, PSENEN, GABARAP, FAR1, CORO1B, ASMTL, ADAMTSL5, PLA2G6, EEF1D, COLEC10, LRRC8C, SOCS5,
IFI30, MRPS33, TMEM216, TPM4, GMIP, HTD2, COG7, RPS18, CLDN15, TIMCC, GPR75-ASB3, CSRP2, CRYZ, EEA1, POR, TCOF1, RIPK2, RPS13, CHMP2B, SGK2, DENND4C, CMAS, COPG2, PPP1CA, SCCPDH,
SNX19, PKDCC, CLTRN, TYW1B, MGME1, KCTD12, NCCRP1, NFIX, SEC24A, CTCFL

Decreased expression (94):
TTC22, CD5, SPOCK2, HTR6, RNF112, CHADL, DNASE1L2, DCAF12L2, RORC, SLC35G5, PDZD7, CYP2J2, XCL1, MS4A12, GADL1, SPINK13, WEE2, CXCR4, OR2A7, NYX, H3C13, OR52P1, TMEM272, RNF227, ETV2,
LRRC15, C20orf144, PLCXD2, EDAR, TREH, UROC1, TBXA2R, MYH13, ABO, ETFBKMT, C3orf49, CWC27, EFEMP2, KIF21B, NOCT, PLEKHD1, LINC02798, IZUMO1, TCAP, HES2, FAR2, STYX, LIPT1, EPAS1, DARS2,
TTLL10, SUSD2, NPPC, FAM194C, IL17RD, FSTL3, MID1, CMC4, SLC16A7, TMEM31, ZNF324, DDAH2, KLF4, PPM1D, ERO1B, PRTN3, DHRS7, CFAP126, DGCR2, OSTM1, SFXN1, CFAP36, CTCF, LRRTM2, LRRIQ3,
ATOSB, EMP2, ZCCHC2, HYAL2, DCTN3, PDE8A, LAMA5, CLDN7, TOLLIP, ZNF680, ULK1, YIPF2, WRNIP1, BAG2, RBMS3, AVPI1, ABCC3, CANT1, SHF

Gene list: HTR3A
5-hydroxytryptamine (serotonin) receptor 3A, ionotropic. The product of this gene belongs to the ligand-gated ion channel receptor superfamily. This gene encodes subunit A of the type 3 receptor for 5-hydroxytryptamine (serotonin), a biogenic hormone that functions as a neurotransmitter, a hormone, and a mitogen. This receptor causes fast, depolarizing responses in neurons after activation. It appears that the heteromeric combination of A and B subunits is necessary to provide the full functional features of this receptor, since either subunit alone results in receptors with very low conductance and response amplitude. Alternatively spliced transcript variants encoding different isoforms have been identified. [provided by RefSeq, Jul 2008] (NCBI Entrez Gene Database, 3359)
